# Genes Down-Regulated In Genes Changed In HDACi 106 Treated Vs Untreated Friedreich Ataxia Patient Blood Cells GSE30933

Organism: Mus musculus
Source: Enrichr library HDSigDB Mouse 2021
Set type: gene signatures collected for Huntington's disease research
Resource: https://www.hdinhd.org/

Genes (1161):
Abca1, Abcc1, Abcc3, Abcc5, Abhd11, Abhd12, Abhd16a, Abhd2, Abitram, Abr, Aco2, Acot1, Acot10, Acot11, Acox1, Acp2, Acp5, Actb, Acvrl1, Acy1, Ada, Adam9, Adap1, Adap2, Adck1,
Adi1, Adk, Adora2b, Adora3, Adprh, Afg1l, Afg3l2, Agap3, Agmat, Agpat2, Agpat3, Agps, Agrp, Agtrap, Ahsa1, Ak2, Akr1a1, Aldh16a1, Aldh2, Aldh3b1, Aldoa, Alg1, Alg11, Alg14, Alg3,
Alg8, Alk, Alkbh8, Alyreffm7, Amd1, Amdhd2, Anapc7, Angel1, Ankhd1, Ankrd33, Anxa2, Anxa5, Ap1b1, Ap2m1, Ap5s1, Apex2, Aph1b, Apobr, Apoc1, Apol6, Apool, Aqp9, Arfgap2, Arfgef2, Arhgap10,
Arhgap22, Arhgap27, Arhgap30, Arhgap4, Arhgef11, Armc10, Armc6, Armcx1, Arpc4, Arpin, Arrb1, Arsa, Arsb, Asah1, Ascc2, Ascl2, Aspscr1, Atf5, Atg7, Atl3, Atox1, Atp2a2, Atp6ap1, Atp6v0b, Atp6v0c,
Atp6v0d1, Atp6v1d, Atp6v1f, Atp6v1h, Atp8b4, Atrn, Axl, B3gnt8, B4galt7, B4gat1, Bag6, Baiap2, Banf1, Basp1, Batf2, Bcap31, Bckdha, Bckdk, Bcl2l1, Bcl2l2, Best1, Birc2, Blcap, Blnk, Bloc1s6,
Bmp2k, Bop1, Borcs7, Bri3, Brms1, Bscl2, Btk, C1qc, C5ar1, Cables1, Cacna2d3, Cacna2d4, Cad, Calml4, Calr, Camk1, Camk1d, Camkk2, Camp, Canx, Capg, Capn1, Capn3, Capns1, Card9,
Cavin3, Cbr1, Cbs, Ccdc32, Ccdc9b, Ccl2, Ccl3, Ccnyl1, Ccr1, Ccs, Cct6a, Cd14, Cd151, Cd163, Cd248, Cd300a, Cd300c, Cd300ld4, Cd300lf, Cd302, Cd33, Cd3g, Cd4, Cd63, Cd84,
Cd9, Cd93, Cdc14b, Cdkal1, Ceacam2, Cebpd, Celf6, Cep152, Cert1, Cetn2, Cfap46, Cfp, Cgas, Chchd6, Chmp2a, Chmp6, Chpt1, Chst13, Chst14, Cimap1b, Cinp, Cipc, Cldn23, Clec11a, Clec2f,
Clec3b, Clec7a, Clip4, Clmn, Cln3, Cln6, Clptm1, Clta, Cmklr1, Cmpk2, Cnih1, Cnot9, Cnpy3, Cnrip1, Cntnap2, Coa4, Coa7, Cog7, Col23a1, Colec12, Colgalt1, Commd1, Comt, Cope, Copg1,
Coprs, Cops7a, Coq2, Coro1a, Cox15, Cox8a, Cpeb4, Cplane2, Cpne8, Cpq, Creld2, Crtap, Crybb1, Csf3r, Csnk1a1, Cstb, Cstf3, Ctnnb1, Ctns, Ctsa, Ctsd, Ctsh, Ctsk, Ctsl, Ctsz,
Cuedc1, Cxcl11, Cxcl12, Cxcl3, Cyb561d2, Cyb5d1, Cyba, Cyc1, Cyfip1, Cygb, Cyp27a1, Cyria, Dab2, Dag1, Dapk1, Dclre1c, Dcps, Ddi2, Ddrgk1, Ddx19a, Ddx19b, Ddx41, Ddx47, Defa31, Deptor,
Dera, Derl2, Desi1, Dhrs4, Dhrs7b, Dhrs9, Dhrsx, Dhx35, Dhx58, Dmxl2, Dnaja4, Dnajb12, Dnajc17, Dnajc25, Dnajc3, Dnajc5, Dnase1l3, Dnm1l, Dnpep, Dnph1, Dock1, Dock7, Dok2, Dok3, Dpagt1,
Dpcd, Dpep2, Dph2, Dpp3, Dpp7, Dpp9, Dsc2, Dtx3l, Dus3l, Dusp1, Dusp10, Dusp18, Dusp6, Dysf, Ebna1bp2, Ecd, Ecm1, Ednrb, Eef2kmt, Eepd1, Eftud2, Egr1, Eif2ak1, Eif2b1, Eif2b3,
Eif4e2, Ell2, Elovl1, Elp4, Elp6, Emc3, Emilin2, Emp1, Emp3, Enc1, Endog, Eng, Enkd1, Entpd1, Entpd6, Epas1, Ephb2, Ephx1, Ercc1, Ergic3, Erlin2, Esr1, Etv5, Evi2, Exosc5,
F13a1, Faap100, Fah, Fam174a, Fam174b, Fam174c, Fam20c, Farp1, Fasn, Fbn2, Fbxo28, Fbxo6, Fcer1g, Fcgrt, Fcrl1, Fech, Fem1b, Fermt3, Fes, Fez2, Ffar2, Fgd2, Fhit, Ficd, Fkbp2,
Flcn, Flii, Flvcr2, Fmnl2, Folr2, Fos, Fpr-rs7, Fpr3, Frmd4a, Fuca2, Fuom, Fut4, Fxyd6, Fzd2, G6pc3, Gaa, Gale, Galk2, Gas2l3, Gas7, Gask1b, Gatb, Gbe1, Gbgt1, Gemin6,
Get4, Gimap6, Git2, Gla, Glb1, Gle1, Glipr1, Glmp, Glul, Gm2a, Gmip, Gmppa, Gmppb, Gna12, Gna15, Gnl3l, Golim4, Gosr2, Gpaa1, Gpatch2, Gpatch4, Gpbar1, Gpr137, Gpr137b, Gpr141,
Gpr162, Gpr34, Gpr84, Gpx1, Grb2, Grina, Grn, Gsdmd, Gsdme, Gsk3b, Gsr, Gstm2, Gstm5, Gstm7, Gsto1, Gstp1, Gtf2h3, Gtf2ird2, Gtf3c6, Gucd1, Guf1, Gzmm, H2ac19, H2ac20, Hadha,
Hamp2, Haus4, Havcr2, Hck, Hdc, Hdgf, Heatr1, Heatr3, Hebp1, Hectd3, Herc3, Hesx1, Hexa, Hexb, Hgh1, Hint3, Hk3, Hmbs, Hmox1, Hnmt, Hnrnpa3, Homer3, Hp1bp3, Hps1, Hps3,
Hs3st1, Hs3st2, Hsd17b10, Hsd17b14, Hsph1, Htr2b, Hvcn1, Icam1, Idh1, Idh2, Idh3g, Ier5l, Ifi27l2b, Ifi35, Ifit1bl1, Ifit3, Ifitm1, Ifitm2, Ifrd2, Ift122, Igfbp4, Igflr1, Igsf6, Il10, Il1rn,
Il4, Il4i1, Inf2, Ing3, Inppl1, Ip6k2, Ipo13, Ipo4, Ipo8, Iqck, Irak1, Irf2bp2, Irf7, Isg15, Itfg1, Itgb5, Itpa, Itsn1, Ivd, Jade2, Jmjd8, Kat2a, Kcng1, Kcnj5, Kcnk13,
Kcnk6, Kcnma1, Kctd12, Kdelr2, Khsrp, Kif22, Kmo, Kmt5b, Knop1, Kynu, Lacc1, Lactb, Lad1, Lair1, Lancl2, Lat2, Lep, Letm1, Lgals1, Lgals2, Lgals3, Lgals3bp, Lgals9, Lgmn, Lhfpl2,
Lilra5, Limk1, Lmna, Loxl3, Lpar1, Lrfn4, Lrmda, Lrpap1, Lrrc25, Lrrc41, Lsm12, Lsp1, Lst1, Ltbr, Lxn, Ly86, Lyl1, Lypla1, Lyrm2, Lzic, M6pr, Macroh2a1, Macroh2a2, Maf, Maged2,
Man1b1, Man2b1, Man2b2, Manba, Map3k20, Mapk13, Mapkap1, Mapkapk3, Marchf1, Marco, Max, Mcm5, Mcoln1, Mcrip2, Mctp1, Mdfic, Me2, Med8, Memo1, Mertk, Metrnl, Mettl1, Mfsd1, Mfsd12, Mgat1,
Mgat4a, Mgll, Mgst2, Micall1, Micos13, Mipep, Mitf, Mkks, Mlkl, Mmp14, Mmp19, Mmp25, Mmp9, Mob3a, Mok, Mon1b, Mov10, Mpdu1, Mphosph6, Mpp1, Mr1, Mras, Mrc1, Mrpl15, Mrpl20,
Mrpl23, Mrpl24, Mrpl27, Mrpl28, Mrpl35, Mrpl37, Mrpl54, Mrps18a, Mrps7, Mrtfa, Mrto4, Msr1, Mvb12b, Mx2, Myd88, Mydgf, Myg1, Myo1e, Myo5a, Myo7a, Myo9b, Myof, Naaa, Naca, Nacc2,
Nadk, Naga, Nagk, Naglu, Nagpa, Nampt, Nans, Napa, Nat8f6, Nceh1, Ncf1, Ncf4, Ncstn, Ndufa10, Ndufa8, Ndufa9, Ndufs3, Ndufs7, Nek6, Nelfe, Neu1, Nfatc2ip, Nfkbie, Nhlrc2, Ninj1,
Ninj2, Nisch, Nln, Nlrc4, Nlrx1, Nmral1, Nog, Nol12, Nomo1, Npepl1, Npl, Nqo1, Nr1h3, Nras, Nrep, Nrp1, Nrp2, Nrros, Nsdhl, Nubp1, Nudt14, Nudt16, Nudt3, Numa1, Nup85,
Nupr1, Nxf1, Oaf, Oas2, Odc1, Ogfrl1, Olfml2b, Olig1, Opn3, Orai3, Os9, Osbpl1a, Osgin1, Ostc, Ovca2, P2rx4, P2ry6, Pak1ip1, Papss2, Parp10, Parvb, Parvg, Pax8, Pbrm1, Pcbd1,
Pccb, Pck2, Pcyt2, Pdcd1lg2, Pdgfb, Pdgfrl, Pdia4, Pdia5, Pdia6, Pdk4, Pdpk1, Pdpn, Pecam1, Pemt, Pepd, Pes1, Pex10, Pfkfb3, Pgam1, Pgd, Pgls, Pgrmc1, Phactr1, Phkb, Phyh,
Pi4k2a, Pigp, Pigq, Pigt, Pigw, Pik3r6, Pilrb2, Pin1rt1, Pip, Pir, Piwil2, Pkd2l1, Pla2g15, Pla2g7, Plagl1, Plau, Plaur, Plbd2, Plcb2, Pld3, Plek, Plekhb2, Plekho2, Plin2, Plod1,
Plod3, Plp2, Plpp3, Plpp5, Plxnc1, Plxnd1, Pmf1, Pmfbp1, Pmm2, Pmp22, Pnkd, Pnma1, Pnma3, Poglut3, Pola2, Pold3, Polr1c, Polr2l, Pop4, Por, Pparg, Ppdpf, Ppp1ca, Ppp1r15a, Pram1,
Prkcd, Prkcsh, Prmt2, Prpf6, Prxl2a, Prxl2c, Psen2, Psenen, Psma1, Psmb5, Ptafr, Ptges2, Ptpa, Ptprc, Ptrh1, Ptrhd1, Pttg1ip, Pus1, Pvrig, Pycard, Qtrt1, Rab32, Rab3il1, Rab4b, Rab5c,
Rabggta, Rabl3, Rad51ap1, Ralb, Rarres1, Rasgrp2, Rasgrp3, Rassf4, Rassf5, Rb1, Rbm28, Rbm3, Rbm4b, Rbp1, Rbp7, Rcn1, Renbp, Resf1, Rgs10, Rgs12, Rgs19, Rin2, Rit1, Rmdn3, Rnase6,
Rnaseh2a, Rnasel, Rnf125, Rnf130, Rnf135, Rnf19b, Rnft1, Rnh1, Rnpep, Rp2, Rpf2, Rpl26, Rpn1, Rpn2, Rps21, Rps6ka4, Rps6kc1, Rpusd1, Rrbp1, Rrp12, Rrp7a, Rrp9, Rsu1, Rtl6, Rtn4r,
Rtp4, Rxra, Samhd1, Scamp2, Scarb1, Sccpdh, Scimp, Scnm1, Sco2, Sdhaf4, Sdhb, Sds, Sdsl, Sec22b, Sec22c, Selenop, Selenos, Sema4a, Sema6b, Serpinb8, Serpinf1, Serpinf2, Serpinh1, Setd3, Setd4,
Setdb2, Sf3b1, Sft2d3, Sfxn4, Sgk1, Sgms1, Sgpl1, Sgsh, Sh3gl1, Sh3tc1, Shb, Shfl, Shkbp1, Shtn1, Sidt2, Siglecl2, Sik1, Sipa1l2, Skap2, Slamf8, Slc11a2, Slc12a9, Slc15a3, Slc18b1, Slc1a3,
Slc22a16, Slc23a2, Slc25a14, Slc25a19, Slc25a24, Slc25a40, Slc26a11, Slc27a3, Slc29a3, Slc2a6, Slc2a8, Slc2a9, Slc30a1, Slc33a2, Slc35a2, Slc35b1, Slc35d2, Slc35f6, Slc36a1, Slc37a2, Slc38a10, Slc38a12, Slc38a6, Slc38a7, Slc39a11,
Slc39a3, Slc3a2, Slc43a2, Slc43a3, Slc45a3, Slc46a1, Slc47a1, Slc48a1, Slc49a4, Slc52a2, Slc5a6, Slc67a1, Slc6a6, Slc7a11, Slc7a7, Slc7a8, Slc8b1, Slc9a9, Slco2b1, Slx1b, Smad6, Smarcb1, Smpd1, Smpdl3a, Snap23,
Snrnp25, Sntb1, Snu13, Snx11, Snx24, Snx5, Snx6, Snx8, Son, Sorbs3, Sos2, Spag7, Spata20, Spats2l, Spcs2, Spcs3, Spib, Spink1, Spire1, Spns1, Spout1, Sppl2a, Spryd4, Sptlc1, Sqstm1,
Srfbp1, Srm, Srpk2, Srpx, St3gal1, St3gal2, St3gal5, St3gal6, Stab1, Stam2, Stard8, Steap3, Stimate, Strn4, Sult1a1, Susd1, Suv39h1, Syk, Taf13, Tagln, Tango2, Tapbp, Tapbpl, Tarbp2, Tax1bp3,
Tbc1d2, Tbc1d5, Tbc1d9b, Tbl2, Tcf25, Tcf4, Tcirg1, Tcn2, Tctn3, Tedc1, Tex264, Tfeb, Tfpt, Tgm2, Thbd, Thoc6, Tia1, Ticam1, Tifab, Tigar, Tigd5, Timm17b, Timm44, Timp2, Tlr4,
Tlr8, Tm2d3, Tm4sf19, Tm6sf1, Tm9sf1, Tmc8, Tmed1, Tmed4, Tmed7, Tmem106a, Tmem115, Tmem134, Tmem138, Tmem144, Tmem163, Tmem176a, Tmem192, Tmem205, Tmem219, Tmem255b, Tmem268, Tmem37, Tmlhe, Tmub2, Tnfaip2,
Tnfaip8l2, Tnfrsf14, Tnfrsf21, Tnfsf13, Tns1, Tns3, Tomm40, Tor2a, Tor3a, Tor4a, Tpcn1, Tpcn2, Tpd52l2, Tpra1, Traf3, Trappc2l, Trem2, Trex2, Trim14, Trim47, Triobp, Trip4, Trip6, Trmt1, Trmt2b,
Trpv2, Trpv4, Tsc22d3, Tspan32, Tspan4, Tspo, Ttc27, Ttf2, Ttyh2, Ttyh3, Tuba1a, Tuba1b, Tuba1c, Tubb4b, Tubb6, Txnrd2, Tymp, Tyrobp, Tysnd1, Uba7, Ubac1, Ubfd1, Ubtf, Ubxn6, Ucp2,
Ufc1, Uhmk1, Unc13d, Uqcc2, Uqcr10, Uqcrc1, Urm1, Urod, Use1, Usf2, Usp18, Vac14, Vamp8, Virma, Vps18, Vps26b, Vrk3, Wac, Wbp1l, Wdr12, Wdr13, Wdr81, Wdr90, Xaf1, Yif1a,
Yif1b, Yipf1, Zbtb3, Zcwpw1, Zdhhc12, Zdhhc24, Zeb2, Zfand2a, Zfyve16, Zkscan3, Zp3

Study: GSE30933
